BRD-K18964980_-666_A375_6.0_h_10.0_um
Homo sapiens, Harmonizome dataset LINCS L1000 CMAP Signatures of Differentially Expressed Genes for Small Molecules

Set type: small molecule perturbation
Association: gene-small molecule associations by differential expression of gene following small molecule perturbation
Measurement: gene expression by L1000 assay

Increased expression (10):
1060P11.3 CHRDL1 FABP4 FABP5 IGFBP5 LRRC17 MAN1A1 PCOLCE2 THBS4 TSPAN7

Decreased expression (3):
- ACSL1 (acyl-CoA synthetase long chain family member 1)
- HSPA1A (heat shock protein family A (Hsp70) member 1A)
- FOLR1 (folate receptor alpha)
